# CRCGN017_MCF10A.TP53.M_24H:K07

Organism: Homo sapiens
Source: Harmonizome dataset Carcinogenome Chemical Perturbation Carcinogenicity Signatures
Set type: small molecule perturbation
Association: gene-small molecule perturbation associations by differential expression of gene following small molecule perturbation
Measurement: gene expression by L1000 assay

trichostatin-a 10.0 um perturbation at 24 h in MCF10A.TP53.M (Carcinogenome)

Increased expression (1000):
RAP1GAP, FOXO4, PLA2G15, MCOLN1, GAA, ST3GAL5, ALDOC, LGMN, WFS1, DNM1, BNIP3L, CLBA1, RAB3A, TBC1D10C, NUCB2, PHKG2, FOS, SDF2, PTPN1, FGFR4, RNASE7, YIPF1, SNAP29, H2BC21, RMC1,
SERPINE1, ALAS1, CASP9, KCTD5, TMEM50A, TIMP2, FIG4, INSIG1, RBKS, GET1, COMP, GMCL1, DYRK3, RTF2, STAT1, MYL9, TCTN1, TEX2, IGF2R, HMOX1, SPATA2L, CDPF1, OCEL1, DDX24, CDKN1C,
GABARAPL2, SLC25A44, ID2, NFS1, TM7SF2, NOSIP, DNAJB1, ENAH, STAT3, DFFA, GDI1, TTLL1, WDR19, SSBP2, APBB3, NIT1, CATSPER2, TUBB2B, GALNS, USP20, SENP2, MAST3, RAB4B, APLP1, ADGRL1,
CLEC16A, SETD3, HSD17B8, GOLGA7, APBB1, CYB5R3, HDAC5, ANO10, KIF3B, FBXO2, VPS8, LRPAP1, UBE4A, PLD3, ROGDI, IGFBP3, GNG7, CADM1, CYB5R1, TCFL5, NME7, CALCOCO1, RBBP5, ATF3, PWWP3A,
LCMT1, CDK5RAP3, CTSA, SKIC2, KLHL26, AAMDC, EGR1, MAOB, DHX57, EFHC1, VAT1, CEMIP2, SQSTM1, CSRNP2, HECTD3, GAL3ST4, CBX7, YJU2B, CYB5R5, SMPD1, MARCHF2, FYN, SNIP1, CSPP1, MACO1,
FAM117A, LDHC, TSNAXIP1, TESK2, PI4KA, ADRA2C, ESS2, PGPEP1, CD3E, GNAI2, DIABLO, SERPINA5, GADD45B, PIK3R4, IFT81, HABP4, WDTC1, FDXR, IFT88, KLHL21, SLC22A17, CKB, ASB6, IFI6, STX1A,
CTR9, CALU, NIPSNAP1, DNAAF11, GNS, MOSPD3, ZNF331, SLC8B1, CLTCL1, SMARCD3, HSD3B2, TUBB4A, MEGF8, OTUB2, ACAD10, ASMTL, ZCWPW1, PHF20L1, PEPD, MSH5, INSR, SLC25A4, PCBP3, UNC5B, MAPK3,
PACS2, TSPYL2, INHA, TLR5, IZUMO4, CARMIL1, ATG2A, UAP1L1, DNAJB2, TTLL3, PBXIP1, VPS11, CEP131, TP53BP1, CCDC28A, STIMATE, POLG2, EXTL2, ATP4A, COLQ, ISYNA1, WIPI1, MLF1, VIPAS39, PDZD7,
SMYD3, GNAZ, DHX40, FOSB, MAPK8IP2, MPPED1, TLE6, KCTD17, PIERCE1, MAP1LC3B, ACTR5, ASAP3, CHKA, TRIM45, GCDH, WHRN, HADHB, RING1, ABCF3, BCL9, PIK3C3, SERINC1, ABCA7, INPP5K, SPTBN5,
MMD, ATP6V1D, TRIM62, ZC2HC1A, FAM50A, CETN2, TRIM36, PDE6D, BAHD1, ASCL3, PCMT1, TENM3, ATG4B, NME5, SYP, COX7A2L, TBPL1, ATP6V1E1, STXBP1, ARHGEF18, GPR137B, INTS11, NXPH4, IFT27, LMTK1,
MRNIP, SDC3, MICALL2, BCORL1, VASH1, GCC2, TECPR2, WHR1, TMEM59L, HLTF, PCYOX1L, RUNX3, RASL11B, PFKFB2, TKTL1, IDUA, AKR7A2, PPFIA3, RASA4, GRAP2, CLDN9, PPP2R5B, HDAC3, NOCT, OTUD3,
BNIP3, SALL2, KDM6B, TOR1B, DKKL1, ISG15, IRGQ, SPSB3, EPB41L2, IFT20, H1-2, KCTD13, FECH, GATA2, ABHD6, DHX16, NPL, MAP3K3, LIN37, PSENEN, WASHC5, MTOR, STX2, YBX2, POLD4,
OBP2A, DCUN1D2, KCNIP2, PRAMEF12, PFKFB3, MMP1, DNAL4, AMHR2, CCS, NXF2B, TTC3, CRLF1, LZTR1, CACNA2D2, CDK5, PIK3R3, CEP72, ZCCHC24, MKS1, H2AC25, PTPRN, CHMP1B, CHGA, DNAH3, DZANK1,
GAGE8, WDR45B, PLEKHO2, SNTA1, NPC1L1, SH3BP5, ABCG1, DLX2, FYB1, H2AC6, CNPY4, NPTXR, TMEM53, MAN2B2, CEBPE, HSPA1B, TMEM120B, RAB6B, AKR7A3, MAN2B1, PLXNB3, RUBCN, TXNL4B, RNF122, RAB31,
DSTN, CYP21A2, NGFR, OGDHL, CRYZL1, AGBL5, NALF1, CIB2, MMP24OS, NPHP4, ZDHHC14, WIPF2, CHGB, ZNRF4, IER3, SDK2, CDK5R2, SULT4A1, CALCOCO2, PLA2G6, SPAG4, SLC2A6, RPS6KC1, FDFT1, MFAP1,
NR0B2, BBOF1, KLK1, CTIF, MAPRE3, CIRBP, FCHO1, VWA5A, SARAF, GLO1, ARL3, RAD17, RTN3, ABCC10, CETN1, RELB, YIPF5, MKNK1, ADGRB1, EPPK1, DHCR7, STX5, BPGM, MIDEAS, SF3B5,
PGAP6, PSMD2, NAIP, SLC35E2B, RNF114, USP8, TMEM184B, DGAT1, APOA4, WNT4, GTF2B, SCGN, COG4, FXYD7, SSPN, CDK19, KLHDC10, FNDC11, KIF3C, PHOX2A, AP1B1, IFT52, ACLY, NR4A3, CANT1,
SAMD14, TESMIN, SHC2, CDK11A, GCC1, UFD1, COL1A1, CEP104, TFRC, CEBPA, RSU1, PEG10, SNAP23, KIFAP3, CST8, UNC13A, TUFT1, ENO2, NR4A1, ACTL8, PTTG1IP, KDM5A, CERK, KCNQ1, FARP2,
MAN1A1, OSBP, KATNB1, EFR3B, ARVCF, ARSA, ARHGAP4, PTP4A3, PZP, ANKS1A, DGCR2, CYP11B2, SMARCA1, ZBTB40, NFKBIL1, HIP1R, DBH, RUNDC3A, GNB5, CUL9, SLC25A20, CD101, DDX27, HRH3, SLC9A3,
P3H1, NKAIN1, MRAS, DMPK, ADAP2, PDIA2, WDR26, COL5A1, PMM1, SERTAD3, BIN2, TMEM74B, WIPI2, GOLGB1, SIN3B, PLPP6, AQP2, PREPL, LILRB5, SUSD4, CDC45, FGF9, HSPA12A, TMCC2, BEST1,
DDTL, ABCD1, NAB2, CLCN7, CCDC92, UBXN7, BBLN, POP5, COG2, ATP7B, VAV1, NFKBIE, KIAA0513, PPME1, CCDC87, MRC2, MTMR14, TRAPPC9, COLGALT2, RER1, DRC9, TSHZ2, TMEM127, SNAI1, CLCN6,
ADIPOR1, PPP1R2, RAB26, TMCO1, SEC22B, VKORC1, SIK2, IL11, GDAP1, ABCD3, CFAP44, MAPK8IP1, MUL1, CDH22, JUND, TK2, NTRK1, UBN1, PFKFB4, RTN2, MC1R, TMEM45A, NAA11, IFT54, SERPINI1,
KLHL27, CEND1, ATP1B2, BPHL, GBX1, CCNA1, HSPA1A, RRAGC, KCNJ5, ZNF446, CYP17A1, SLC9A5, EPHX1, ZDHHC7, SH3GLB2, ZNF10, GSTA3, FBLN2, LAMC3, BSDC1, GSTM3, STX7, TEX14, CLCN2, FUCA1,
RET, ITIH5, PIGT, SRP14, GALT, KCNK3, SMIM29, RAB11FIP1, FGF6, ARFIP2, KIF3A, CCDC57, NPC1, BBS9, SEMA4F, KIF1B, ZNF79, RPS6KA2, ABCB9, FRS3, RNF11, MAPRE2, TGM5, ZMYND10, TAF1C,
GSTM4, WDR48, ITGAX, GNL1, RANBP10, JAM3, PRX, ALDH6A1, SOX4, ZNF277, PSMD4, ALX3, EML1, TPST2, COL21A1, STX12, KCNH2, HPCAL4, ZCCHC14, PMP22, TMUB2, ATOSB, CACNA1H, MYO16, PRAF2,
GNA12, NDRG4, TNFSF9, TTLL10, ELOVL5, LMAN2L, VPS16, ALDH4A1, GPATCH8, MALT1, PRSS53, UBE4B, RNF103, SEMA6D, BIRC7, GPATCH2L, DAB2, WFDC1, WDR7, MMP19, DLGAP4, CST2, HSFX2, SYN1, SLC2A11,
MARCHF3, GLI1, NECAP2, WRAP73, RASAL1, RRAGD, PLPPR2, ZER1, OXCT2, LSM14B, TAF11, PAIP2B, PDPK1, TUSC2, NQO2, TRAPPC14, CAND2, ELAVL3, RNFT2, CDIPT, AKAP4, AMN, FBXO42, SPG11, SEPTIN6,
NGB, GDAP2, LOC107985101, PALM, RAB3B, RGN, CCNL2, ADRA2B, ELMO2, GDPD5, CD83, VSIG2, ELOB, DOK1, ZNF778, ITIH4, PPT1, JARID2, PIEZO2, DOK7, NRL, ADCYAP1, CSDC2, OLR1, TRIB2,
PTPRS, CEP250, DNAI4, ARMC1, ZNF548, NRDC, CBY1, POM121, TBC1D8B, ZDHHC11B, PCDH17, ITPR2, TMEM50B, ICAM5, CPT2, P4HA2, TNRC6B, RENBP, KATNIP, CNTN2, TMPRSS5, TXNRD1, UBTD1, CD37, KIF5C,
PHC1, CST4, PSEN2, MFSD1, HHAT, REEP2, FAM8A1, ATP6AP2, MYL10, ABHD8, CITED2, DNAI1, ALKBH1, SEMA3A, PPIP5K1, C1QTNF3, DNAAF8, FAT1, CRK, DFFB, NEK11, TEX13B, CYP11B1, ATP6V1B1, SPSB1,
CRX, HECTD4, ARMCX2, ATP1B1, G6PC2, RFPL3, ACBD4, SECISBP2, TPCN1, NUDT2, NCF2, RNF34, SYNDIG1, MROH7, BBS1, ENGASE, TTC38, GJB1, DCAF13, TPPP3, SPATA2, HMGCL, PLA2G2D, ARHGAP9, SLC6A16,
PKIG, PHF7, DMWD, TSPY2, PSPN, TSC1, ZNF556, HSD17B1, RTL8C, XYLT1, OGFOD2, NAGK, HAGH, GPR37L1, PHF1, MMUT, UNKL, P4HB, MC4R, RNF5, CTF1, BIN3, EMC3, NECAP1, MYLIP,
FAH, UCMA, BICRA, ABCA2, YPEL5, ZC2HC1C, SREBF1, SLC67A1, KIAA0040, OSBPL9, OSR2, KLK14, BCAS4, PLXDC2, DUSP9, OSBPL2, ACAD8, ZNF280A, SEPTIN5, DLX4, GDF9, FER, ARMCX3, SCARB1, OPLAH,
SRGAP2, ANTXR1, INKA2, VAMP1, PAF1, KIF17, MAP4K2, CYTH4, TTLL7, GPC1, SS18L1, ODR4, PRSS23, SH2D3C, EID1, ST8SIA5, SPATA6, POFUT2, SEPHS2, CRISPLD2, CRELD1, KATNA1, SYNGR3, VAMP7, SYF2,
TUT1, ST13, OLFM1, ZFR2, YPEL1, BRF2, PITPNA, CD300A, HERC1, SNTG2, CPED1, GLT8D2, ACSBG2, SLC7A7, ACTL7B, PKD1, GDF11, PHKA2, COL9A1, TUBB2A, PAFAH1B3, TBXAS1, CDH11, CEMIP, GATM,
SLC26A6, TOR1AIP2, MAPT, RUBCNL, VCY1B, TPMT, EGR3, TUBG2, EFNA3, SURF1, HUNK, HNRNPC, GALNT6, NME3, CGRRF1, PRR36, NSFL1C, ULK1, SLC8A2, CYSLTR2, PJA2, KHDRBS2, RND1, NDOR1, PCYOX1,
NRTN, RRAGA, ASIC4, ARAP1, PKD2L1, CBFA2T3, PNPLA3, SLC7A9, CACFD1, GRM6, ETV5, ZNF224, ALAD, HMBOX1, SLC25A17, RABL3, HAND2, CYP11A1, HIF1AN, DNAJC12, CDK5RAP1, C2CD3, WDR47, NFE2, GJC2,
SLC4A3, SLC36A1, SCPEP1, HINFP, DDX19A, SSTR3, KCNMB4, PCGF3, CHIA, STAM, FGF21, SPAG8, GOLGA2, IFT38, CCDC30, RIOK3, TTBK2, AREL1, ZNF14, ROM1, HS2ST1, VPS39, FAM174B, BMPR2, NFIL3,
SAP25, FKBP1B, CHMP5, CUTA, SLC17A5, LOC112694756, SEC14L5, SIRT2, YIPF3, SUGP1, SIPA1L1, PPIL2, DHCR24, DNAH2, CFAP45, AGER, HOXB1, KEL, CHST12, TLE3, DPEP1, CUL7, SEMA3G, CHRNB2, COL11A1,
TSPAN15, PPP4C, GALC, CORT, VAMP3, TRIM37, MAP6D1, GM2A, OR10H1, OSTM1, CREB3L2, HTR6, ALPG, KIF1A, AIF1, LMCD1, DENND1C, TMSB4Y, STK38L, SHBG, TMEM135, SNED1, ARL8B, OXT, EPB41L1

Decreased expression (1000):
DDIT4, FOXM1, KRT14, CDC20, PLK1, UBE2C, CCNB2, ADI1, MYC, CCNA2, C1QBP, ELOVL6, KIF11, PCBD1, PSMB8, DCK, TEX10, MAD2L1, CDK1, SLC35F2, STAP2, KEAP1, DLGAP5, ASPM, TTK,
SUV39H1, SQOR, KIF4A, KIF20A, HMGB2, FABP5, CCNB1, KIF14, CDC25B, DCTD, BIRC5, SMAGP, TOP2A, HMMR, MICALL1, ZWINT, CKS1B, AURKA, ANP32B, S100A8, FXN, HJURP, SORBS3, PRC1, CDCA3,
DEK, AURKB, NUSAP1, TMEM109, LMNB1, CENPA, DEPDC1, LPGAT1, MSN, ATF5, NDC80, INPP4B, CHEK1, PGM1, POLE2, INPP1, IRAK1, RACGAP1, SPC25, NUP85, KIF23, ARHGEF5, CEP55, HMGB1, HOXA10,
MRPL12, TACC3, TIMM9, KIF15, VBP1, BASP1, SYPL1, REEP5, MKI67, PBK, RFX7, MGST2, NCAPH, NIT2, TPX2, IGFBP7, ANXA1, SPAG7, MRPL58, CDCA8, RAB25, PSMB6, YEATS4, HSPD1, SESN1,
ADH5, NEIL3, NMI, HSPB1, PTPN20, KRT5, MRPL15, SCRN1, GAR1, CDKN3, TSEN2, MELK, SHCBP1, PTTG1, UQCR10, MORC3, NSMAF, HSPE1, HNRNPAB, FBXO5, COL17A1, BLCAP, H2AZ1, MAP4K4, CLPX,
NFKBIA, DNAJC9, PPP1R14B, ERCC6L, NOP16, KIF18A, SLC25A2, CTSL, EXOSC8, NETO2, FHL2, DERA, FGFBP1, PTPN3, DHRS7, CKS2, PUS1, PIMREG, XPO1, TIMM13, BMAL2, SPRR1A, POLA2, PHF2, ALDH3A1,
CLN6, TRIP13, PUF60, ACOT9, EFHD2, HNRNPA2B1, SMC4, FASN, MRPS7, CCDC86, TP53, TSPAN4, CDK4, MSRA, STAT6, S100A6, SPRY2, AIMP2, HNRNPM, ABCE1, PSMA4, KRT13, PLOD3, LBR, NAT10,
RAN, CBLL1, SYNE2, KRT6A, CUL1, HOXA10-HOXA9, DBF4, MRPL3, SNRPE, SNRPA, FANCI, NRIP1, CTAGE8, MCM9, MCM5, PPP3CC, ANXA7, SPINK5, WDR43, PMF1-BGLAP, PLP2, NFKB1, BORA, NDUFB2, PPRC1,
TMSB4X, YKT6, ACOD1, CYREN, HINT1, CD58, ATG3, DKC1, TLCD3A, IMP4, TROAP, ECT2, NEK2, TMPO, OXCT1, CHEK2, PSMC6, ZNF282, LOC128966597, PSMA3, BARD1, STMN1, MZT2B, RAD51AP1, CKAP2,
HMGN1, KANK1, SRMS, DCAF17, ARHGDIB, OIP5, MCM3, IVL, MAK16, MLLT11, SPRR1B, STAG2, IARS1, CENPN, BAZ1A, TNIP1, NOL8, MPZL2, GINS1, IGFBP6, TIMCC, RAD23B, HOXA5, PHF11, TSKU,
WDR74, UPP1, PALB2, TUBB6, AIMP1, PPARG, MCRS1, NUP54, BANF1, UFC1, CNBP, DTYMK, SUCLG2, CUTC, NCAPG2, CRCT1, SPDL1, PFN1, SNRPG, MTHFD1, HMGN2, TSPAN6, CAPN15, MBNL1, PPP4R1,
IL1A, MRPL23, CTDNEP1, LAD1, PTK6, MRPL9, CTPS2, DNAJC15, TIPIN, CLCA2, GPR87, DAZAP1, RRAS2, GSTO1, MYBL2, PARPBP, ARHGAP11A, MZT2A, NCAPG, TRMT5, LSM5, PLK4, STX17, FAM216A, UBE2E1,
CASP3, AKR1D1, CSTA, MRPL24, ANP32E, MANEA, KIF18B, FOSL1, METTL1, GTPBP6, MCM7, GPSM2, SNRPA1, SMYD2, DDX39A, FEN1, HNRNPH3, IRX4, IFI16, SOAT2, TMEM267, ATIC, SYNCRIP, CCT3, SINHCAF,
PSRC1, IL1RN, SREK1, JADE2, PGAM4, MRPS16, SENP6, HSPA8, MAP3K6, RBL1, CTCF, COA3, HERC6, PTBP1, NME1, GJB5, SPRR3, DSG3, ANXA3, MYH2, S100A2, FERMT1, TMEM243, YAF2, TNNI2,
POLR3E, GNL3, PTPN9, TM9SF3, NOC3L, MMP14, KLF5, FLOT2, RBX1, WDR12, SLC35D2, SLC25A13, PCF11, ZNF274, GTSE1, RAB33B, CCT4, AK6, TACC2, ANAPC1, ERH, CRYBG1, ZCCHC10, CENPF, NR2F6,
RCC1, S100A10, SP3, LRRC41, SH2D4A, ERAP2, ACOT2, NME2, HDGFL3, TBC1D2, KCNK1, PTMA, SRSF2, NUDT15, ASCC3, BUB1, REV1, FBXL4, BCHE, CCNC, SKA1, TRIP6, MAT2B, ESRP2, MST1R,
PSMA1, NUDT1, UBA3, KRT15, ARL6IP1, MCMBP, CENPU, TEAD4, HNRNPF, CDT1, PRDX4, RBM14-RBM4, SLC3A2, REEP4, ITGAE, XIAP, WDR82, ARPP19, SNRPF, H2AX, PKP3, HNRNPA3, CSE1L, HADH, CDK7,
FAM111A, LSM3, PRCC, ENOPH1, RBM10, C2CD5, CCT8, TSPAN14, GGCT, PPP1R8, ARHGDIA, BID, GINS3, CDK2AP1, CD320, ISOC1, AVEN, MRTO4, USP1, PUM3, DCPS, SLC39A1, URGCP, PFAS, CAB39,
GPR171, GALNT12, VDAC1, CTDSP1, F8A2, SMPD4, PSMD14, EIF5, PSMG1, BNC1, VWF, NOP14, HDAC2, DNMT1, RBMX, CSRP3, IL4R, SERPINH1, TPM3, DARS1, CCT7, POGK, SNX5, DCLRE1A, SLTM,
MMADHC, YARS2, ST20-MTHFS, VANGL1, HOXB9, PPP2R2A, PCLAF, TMX1, AQP3, HOXA7, SSBP1, ECPAS, TLR3, RIOX2, SIAH2, TXNDC9, CMAS, ELAC2, SRSF3, IFITM3, TGFBR2, FABP4, RRM2, MYL2, VAMP8,
FIS1, CASD1, ESRP1, RHCG, ST14, UBE2D3, PDLIM2, RPN1, FIRRM, NDUFAF4, LOC102724594, ZZZ3, TCERG1, CENPM, UCK2, TMPRSS11D, LSM7, SEPHS1, KRT6B, COL4A2, C1GALT1C1, PRPF38B, TRMT11, APOBEC3A_B, RMI1,
VPREB1, HMGN4, PAICS, NIP7, PYGL, ANXA8L1, TWF1, SMAD3, SET, SLK, PTGES3, PDS5A, SLCO1B3, ALCAM, ZNF22, HNRNPK, IFIT5, MYOT, VRK1, IRF2, MRPL11, INAVA, ENG, PROCR, FNBP4,
RCN1, BCAP29, TMOD3, BRIX1, KCTD9, SEPTIN9, RAPGEFL1, MRPL18, GEMIN4, HOXA1, MCUR1, MCM6, STYK1, LY6D, METTL4, LAMB3, CTPS1, DNAJC5, ELOVL1, SPAG5, CAPZA1, SMNDC1, NELFB, CENPE, MGMT,
HOPX, PON2, KIFC1, PTPN13, TMBIM1, MYH6, RPP30, LSM6, NCKAP1, PLSCR1, LRP10, TOP2B, LYPLA1, SRSF4, PDSS1, TMPRSS11E, TP53I3, TRMO, NT5E, SDC1, RYR1, MYO5C, DDX54, SNUPN, BAG3,
GTF3A, UGT2B10, EIF4E, PSMG2, NSD2, COX6A2, ICE2, GTF3C3, SPRR2B, CTSG, HLF, THOC7, RPAP3, MMRN1, EIF6, EMG1, GEMIN2, UCHL5, SLC7A5, AHSA1, MAPK1IP1L, VOPP1, CUL5, REXO2, FBXO7,
MYBPC1, RAB5A, ZMYND11, TMSB15C, DNM1L, CCT6A, GNA15, PSMB10, COL4A6, MTX2, TRDN, MTO1, NDUFC1, HPRT1, WDHD1, KBTBD2, LTBR, TK1, EVPL, TNIP2, FADD, ST6GALNAC2, MSL2, FPGS, ARPC5L,
MAGOHB, CA3, FHIP2B, SLURP1, TRIM22, KRT7, PUS7L, CCL19, NHP2, CNOT9, NNT, EPHA1, SRI, CEBPG, GMFB, ZWILCH, SYNM, ALG5, FXYD5, CRTAP, RPL36AL, TJP2, CEBPD, SPARCL1, ACKR1,
TGM1, PDGFA, IDE, DEAF1, KLHL2, GINS2, APIP, HNRNPDL, TLK1, CDC42SE1, SERPINB2, FBXW4, LY6E, BATF, SRSF8, ERBB2, TMEM33, USP3, MIS18A, RPL39L, CSK, IFRD2, ADGRE5, SLC27A3, FKBP11,
TDP1, HMGA1, SHMT2, NPM3, RFC3, SLC2A4RG, NMU, UMPS, PSMA2, PLEK2, ELOF1, POLE3, MGAT4B, CDC25C, ZDHHC13, INPP5E, CERS2, MOGAT1, TMEM248, PTER, SH3TC1, TMA16, CCNF, DPP3, APOLD1,
PHKA1, EPB41L4B, POLR3D, MPRIP, TNNC2, LUC7L2, HNRNPD, SERPINB13, GADD45GIP1, EPHA2, MYH7, BRCA1, ANKRD2, PAXIP1, MYOZ1, PUS7, CMPK1, WDR18, ANK3, ANP32A, LRIG1, FLNB, SNRPB, METTL9, TAF15,
BUB3, MED28, AKAP8, LARP4, COQ2, HAUS7, IL18, PMS1, DUOX1, NT5C, GUF1, MTHFD2L, PRKCH, GLOD4, GRID1, RAB27B, RBM47, MAPKAPK5, GGH, SPCS3, GPN1, WTAP, ATAD2B, TRA2B, PA2G4,
TMED3, ENO3, PRMT1, LRFN4, PTBP3, NOL11, TCHH, SMYD5, AHNAK, REPIN1, DNAJC2, DDX28, ZBTB38, TAF1D, SLC43A3, MLST8, FASTKD1, MYL1, SPTLC1, PAGR1, TOMM6, PRKX, IGF2BP2, TIMM8B, PRPF19,
TFDP1, EOGT, CYCS, NUCKS1, NUP42, SMPX, MAP7D1, TNKS2, REXO4, ARPC1B, TASOR, CACYBP, DDB2, EPCAM, CCDC59, CRNN, CBX3, ZFAND1, RAI1, MRPL46, ECHDC1, SLN, CDC123, PPIC, MDFIC,
TNFAIP8, VIM, SEPTIN7, OTUD4, G3BP1, BCS1L, GABPA, ZNF33B, CLIP1, CCNB1IP1, RBM39, SPPL2A, GBE1, RBM7, HEATR3, PFDN2, IGFBP4, MARCHF7, PRMT5, MRPS35, EIF3B, HSPH1, MRPL39, ZKSCAN2, LANCL2,
CYP7A1, FOXE1, ARAP2, FOXN2, PARP2, MRPL19, GALNT15, CNDP2, ANAPC10, ELF4, MANSC1, RAB27A, GART, MED4, DUSP11, MATR3, ZFP37, LECT2, ZDHHC24, TUBGCP3, SULT1E1, PTPRZ1, BHLHE40, APH1A, RABGGTA,
WAPL, CRYAB, IFITM2, ACTN1, TOPORS, NUP205, ARMC6, SRP9, B4GAT1, ZFX, WDR77, SF3B3, STOML2, FAT2, SLC9B2, PRMT3, MTMR2, DSG1, CBR3, ITPA, SMC5, MAOA, PTGES, CCT5, PTS,
WEE1, TMEM11, DSN1, ARFGAP2, GPX3, AP5M1, CASP4, KLF2, KRT18, PLPPR1, VRK2, HMGA2, LSM2, EMC6, NME4, S100A14, USP12, VPREB3, PRPS2, PLBD1, MYL11, COL4A1, IBTK, RNPEP, SOX15,
TGDS, MBIP, DIMT1, LAMC1, CDK6, HMGB3, SAP30, HOXA2, ADNP, NAA15, FASTKD2, ADGRA3, RPL35, DUS1L, NUP37, ASAP2, TMEM204, POMK, MCM10, DPH2, S100A11, ACYP2, CNTLN, GCFC2, TSPO,
TBC1D1, UIMC1, ZC3H4, ING3, LRP5, TRIB3, PRRG4, PERP, ERLIN1, FLT3, PCBP1, GJB3, MINDY1, PML, THOC6, FAM169A, ECM1, DPYSL2, MCUB, MYDGF, RAB11A, HDDC2, MYF6, PUDP, HLA-DRB4,
IPO7, HRAS, CCT2, PRKAA1, SNRPD2, TTC19, IRAG2, DHX30, LMO7, SUMF2, ASF1B, SPOUT1, DSC3, DDX56, LY75-CD302, AP1AR, CYP3A5, SLC37A1, NCS1, ATRIP, CNIH4, HAS2, PLAC8, NCAPD2, THAP4
